SLC25A22
Homo sapiens, CM4AI KOLF21J CRISPRi Gene Perturbation Atlas, Harmonizome

Up-regulated genes (240):
ABCA13, ABCA8, ACOT1, ADGRF5, ADRB1, ADRB3, AMH, ANKRD34A, AOC1, ARFGAP3, ASCL5, ASRGL1, AWAT2, BCL2L15, BCO1, BHLHA9, BOD1, BTBD16, C10orf67, C1QTNF9B, C2CD4A, C5, C5orf46, C7orf33, CALHM3,
CALU, CCDC198, CCN2, CCR4, CD34, CD8A, CDC14C, CDH6, CFAP184, CFAP97D2, CFAP99, CFB, CHI3L2, CHRD, CHRM1, CLIC3, CLIP4, CNKSR2, CNTN4, CYP4A11, DBX2, DESI2, DNAJA1, DNAJB13, DST,
DTWD1, DYDC1, EFCAB3, EPCIP, ERVV-1, EXOC3L1, EZHIP, FAM151A, FAM177B, FAM228A, FAM90A26, FGL2, FOLR1, GAL3ST2, GCM2, GFM1, GIMAP2, GKN2, GMFG, GMNC, GNLY, GOLGA6D, GPR149, GPR35, GPRC5D,
H3-5, H4C13, HAPSTR2, HBA1, HBA2, HHATL, HNF1B, HRH1, ICAM4, ICMT, IFNE, IL16, IL36R, INAFM2, IZUMO4, JAML, KCNK18, KCTD20, KHDC3L, KIAA1755, KIF4B, KLF6, KLF7, KLK2, KRT15,
LAMB4, LILRB3, LITAF, LMNTD1, LMOD2, LOC124900192, LONRF2, LPA, LRRC63, LRRD1, LTB, MAJIN, MAPKAPK3, MBOAT4, MINDY4B, MMP12, MOV10L1, MR1, MS4A1, MSANTD5, MST1, MT3, MUC22, MYADML2, NDFIP2,
NEUROD2, NEUROG2, NKAIN3, NKX2-5, NNMT, NOX3, NPIPB9, NPPA, NR5A1, NRIP2, NUTM2A, NXPE4, OIT3, ONECUT3, OR10G3, OR1C1, OR2AT4, OR4E2, OR52E4, OXER1, P2RX7, PAX6, PCDHB12, PCDHGA2, PCDHGA5,
PCNP, PCNX3, PEX39, PGGT1B, PLA2G12B, PMS1, PNLIPRP3, PNPO, POSTN, POTEC, PPP1R14D, PRB4, PRODH2, PTH1R, RDH8, REST, RETREG1, RFPL3, RGPD3, RHOXF2B, RNF148, RNFT2, ROPN1, RORC, RPEL1,
RRAD, RSPO3, SASH3, SCEL, SCN2B, SERPINE1, SGCG, SIDT1, SLC22A11, SLC39A4, SLC6A17, SLC6A18, SLC6A20, SLFN11, SMCO1, SNU13, SOAT2, SP9, SPATA45, SPDL1, SPEGNB, SPMIP1, SPMIP11, SRPK3, STMN1,
SULT2A1, SUMO4, TGFB2, THTPA, TLE6, TMC6, TMED5, TMEM217, TMEM26, TMEM275, TMEM52B, TNFRSF19, TNIP3, TRIM7, TRIM74, TRPM2, TSACC, TST, TTC36, TTR, TXNDC2, UTS2R, VGLL2, VSIR, VTN,
WNT9A, WNT9B, WSCD1, WWP1, ZBTB46, ZBTB7C, ZC3H11C, ZGPAT, ZNF441, ZNF563, ZNF703, ZNF706, ZNF726, ZNF862, ZPLD1
